Differentially Expressed Soluble Proteins In Cerebellum Of 5 Wk R6/2 Mice PXD004973
Mus musculus, Enrichr library HDSigDB Mouse 2021

Set type: gene signatures collected for Huntington's disease research
Resource: https://www.hdinhd.org/

Genes (104):
- Actg1 (actin, gamma, cytoplasmic 1)
- Add3 (adducin 3)
- Adgra3 (adhesion G protein-coupled receptor A3)
- Agtrap (angiotensin II, type I receptor-associated protein)
- Aimp1 (aminoacyl tRNA synthetase complex-interacting multifunctional protein 1)
- Alg14 (asparagine-linked glycosylation 14)
- Arfgap1 (ARF GTPase activating protein 1)
- Arfgap3 (ARF GTPase activating protein 3)
- Arpp21 (cyclic AMP-regulated phosphoprotein, 21)
- Bmp6 (bone morphogenetic protein 6)
- C2cd5 (C2 calcium-dependent domain containing 5)
- Camk2a (calcium/calmodulin-dependent protein kinase II alpha)
- Carmil1 (capping protein regulator and myosin 1 linker 1)
- Ccdc177 (coiled-coil domain containing 177)
- Ccdc32 (coiled-coil domain containing 32)
- Ccndbp1 (cyclin D-type binding-protein 1)
- Chsy3 (chondroitin sulfate synthase 3)
- Clasp1 (CLIP associating protein 1)
- Cmss1 (cms small ribosomal subunit 1)
- Dalrd3 (DALR anticodon binding domain containing 3)
- Dapk1 (death associated protein kinase 1)
- Dclk3 (doublecortin-like kinase 3)
- Ddx28 (DEAD box helicase 28)
- Disp2 (dispatched RND transporter family member 2)
- Dpy30 (dpy-30, histone methyltransferase complex regulatory subunit)
- Dusp14 (dual specificity phosphatase 14)
- Edem2 (ER degradation enhancer, mannosidase alpha-like 2)
- Emcn (endomucin)
- Exosc5 (exosome component 5)
- Fau (FAU ubiquitin like and ribosomal protein S30 fusion)
- Fbrsl1 (fibrosin-like 1)
- Fos (Fos proto-oncogene, AP-1 transcription factor subunit)
- Fuom (fucose mutarotase)
- Gemin5 (gem nuclear organelle associated protein 5)
- Gpr84 (G protein-coupled receptor 84)
- Gtpbp1 (GTP binding protein 1)
- H2ac12 (H2A clustered histone 12)
- H2ac13 (H2A clustered histone 13)
- H2ac22 (H2A clustered histone 22)
- H2ac23 (H2A clustered histone 23)
- H2ac4 (H2A clustered histone 4)
- Iftap (intraflagellar transport associated protein)
- Ip6k2 (inositol hexaphosphate kinase 2)
- Itih2 (inter-alpha trypsin inhibitor, heavy chain 2)
- Itih5 (inter-alpha-trypsin inhibitor, heavy chain 5)
- Kbtbd4 (kelch repeat and BTB (POZ) domain containing 4)
- Klhdc3 (kelch domain containing 3)
- Kmt2b (lysine (K)-specific methyltransferase 2B)
- Kyat1 (kynurenine aminotransferase 1)
- L2hgdh (L-2-hydroxyglutarate dehydrogenase)
- Map1lc3b (microtubule-associated protein 1 light chain 3 beta)
- Mapk11 (mitogen-activated protein kinase 11)
- Mapre3 (microtubule-associated protein, RP/EB family, member 3)
- Meig1 (meiosis expressed gene 1)
- Mier1 (MEIR1 treanscription regulator)
- Mipep (mitochondrial intermediate peptidase)
- mt-Co2 (cytochrome c oxidase II, mitochondrial)
- mt-Nd4 (NADH dehydrogenase 4, mitochondrial)
- Mtrf1l (mitochondrial translational release factor 1-like)
- Mtss2 (MTSS I-BAR domain containing 2)
- Mvk (mevalonate kinase)
- Myl6 (myosin, light polypeptide 6, alkali, smooth muscle and non-muscle)
- Nexmif (neurite extension and migration factor)
- Nmd3 (NMD3 ribosome export adaptor)
- Nr2c1 (nuclear receptor subfamily 2, group C, member 1)
- Ociad1 (OCIA domain containing 1)
- Pank1 (pantothenate kinase 1)
- Pcdhga12 (protocadherin gamma subfamily A, 12)
- Peli1 (pellino 1)
- Pi4k2b (phosphatidylinositol 4-kinase type 2 beta)
- Pigb (phosphatidylinositol glycan anchor biosynthesis, class B)
- Plcb4 (phospholipase C, beta 4)
- Ppp3r2 (protein phosphatase 3, regulatory subunit B, alpha isoform (calcineurin B, type II))
- Prss12 (serine protease 12 neurotrypsin (motopsin))
- Rbm26 (RNA binding motif protein 26)
- Rhob (ras homolog family member B)
- Rpn2 (ribophorin II)
- Scgn (secretagogin, EF-hand calcium binding protein)
- Scyl3 (SCY1-like 3 (S. cerevisiae))
- Septin8 (septin 8)
- Slc25a13 (solute carrier family 25 (mitochondrial carrier, adenine nucleotide translocator), member 13)
- Slc35a1 (solute carrier family 35 (CMP-sialic acid transporter), member 1)
- Slc45a4 (solute carrier family 45, member 4)
- Slitrk1 (SLIT and NTRK-like family, member 1)
- Smc1b (structural maintenance of chromosomes 1B)
- Smyd3 (SET and MYND domain containing 3)
- Socs6 (suppressor of cytokine signaling 6)
- Spindoc (spindlin interactor and repressor of chromatin binding)
- St8sia3 (ST8 alpha-N-acetyl-neuraminide alpha-2,8-sialyltransferase 3)
- Stum (mechanosensory transduction mediator)
- Tcf12 (transcription factor 12)
- Tfrc (transferrin receptor)
- Them4 (thioesterase superfamily member 4)
- Tmeff2 (transmembrane protein with EGF-like and two follistatin-like domains 2)
- Tmem147 (transmembrane protein 147)
- Tmem208 (transmembrane protein 208)
- Tmf1 (TATA element modulatory factor 1)
- Tpm1 (tropomyosin 1, alpha)
- Tram1 (translocating chain-associating membrane protein 1)
- Ube2a (ubiquitin-conjugating enzyme E2A)
- Usp12 (ubiquitin specific peptidase 12)
- Vangl1 (VANGL planar cell polarity 1)
- Zc3h7a (zinc finger CCCH type containing 7 A)
- Zfpm2 (zinc finger protein, multitype 2)
